# SDHD

Organism: Homo sapiens
Source: Harmonizome dataset LINCS L1000 CMAP CRISPR Knockout Consensus Signatures
Set type: gene perturbation
Association: gene-gene associations by differential expression of gene A following perturbation of gene B
Measurement: gene expression by L1000 assay

succinate dehydrogenase complex, subunit D, integral membrane protein. This gene encodes a member of complex II of the respiratory chain, which is responsible for the oxidation of succinate. The encoded protein is one of two integral membrane proteins anchoring the complex to the matrix side of the mitochondrial inner membrane. Mutations in this gene are associated with the formation of tumors, including hereditary paraganglioma. Transmission of disease occurs almost exclusively through the paternal allele, suggesting that this locus may be maternally imprinted. There are pseudogenes for this gene on chromosomes 1, 2, 3, 7, and 18. Alternative splicing results in multiple transcript variants. [provided by RefSeq, Feb 2013] (NCBI Entrez Gene Database, 6392)

Increased expression (249):
LSM5 DNAJA3 RPS4Y1 AMIGO2 G0S2 ZNF589 LTBP2 EIF1AY SIRT3 ESR1 CLEC11A BST2 MET ABHD4 CD93 IRF7 DPYSL3 TNS3 AGR2 NFKBIE VWF HSPA1A TMEM204 ACTN1 CCL19
ID1 OAS3 LAMP5 SRC SNAP25 EEF1A2 ELAPOR1 PLIN2 HNRNPM FABP4 KDM5D PPARG TIMP1 MGLL RABEP2 IFI44L MPRIP AHR SRGN IRS1 TBC1D9B AGRN GGCT HSD11B1 QPCT
GZMB GSTP1 GUSBP3 DUSP7 TGFBI PFDN4 SCUBE2 USP22 ZCCHC24 RPS6KA2 BASP1 LYZ COL3A1 ACADVL CST3 CXCL9 ITGBL1 SLC7A8 CD320 EMILIN1 CADM1 JCAD NUMA1 SIM2 AMOTL2
PLXNB2 CCP110 SLC30A1 MCUB NACC2 RDH14 SLC20A1 ZBTB20 CSF2RB GNG11 MYBL1 MN1 PCDH17 ADO ZNF512B CUX1 TTC39A BCHE ADCY9 LGALS1 SNX1 C7 TALDO1 DUSP4 PPP1R14B
MGRN1 ANO1 CYP2B6 CXCL10 POLR2L STIP1 LUM DNMT1 MT1E PHACTR2 MMP2 FRY CTSZ CERK CPE PTCH1 TXLNA JADE2 GBP1 RERE SERPING1 IFIT3 KRT18 CRISPLD2 STUB1
RAB3B NCAPD3 TPSAB1 DACH1 HNRNPA2B1 IFI27 CEBPB THY1 LY96 JADE1 MT1M P2RY14 SEMA3C STK25 IER5 RASA4 USP7 MICAL2 PLXNC1 FEN1 TUFM CDH5 C4BPA RHOD SLC39A6
LPCAT1 NEFH UBR4 POLR3E CCNL2 ENG RBM26 HMG20B COL15A1 PLAU TSPAN4 AP3D1 COL14A1 DEXI TUBA4A KMT2A PMEPA1 ABCB6 GNA11 CIAPIN1 NELL1 PFAS COMP ABCC3 CRTC3
TYROBP LRIG1 TIMM13 ZMIZ1 LAMP1 NAV2 CTDSPL GRK5 CCND3 KYNU RIN2 SPEN CCL4 SFRP4 KMT5B LONP1 C1R CDR2L KCTD5 TRIO TEK GTF3C1 AXL SKIC2 SEZ6L2
PIEZO1 ELN F13A1 PLCB3 SLTM AQP1 AMH PDE10A FGFR1 TGM2 MAP7D1 ATP8B1 KCNK3 H1-0 MACROD1 PLEK SPP1 PDPK1 GZMK CCDC92 PIP5K1C SULT1C2 ABAT TIE1 FADD
RHBDF1 TAP1 MS4A4A GATA2 FBP1 DCPH1 IGF1 GOLM1 LMO2 TBC1D16 CACNA2D2 SEC24C CPM CPS1 HDAC4 CD40 COL4A2 IFITM1 GLS TRIM28 TGFB1 RASSF2 CFD ZBTB16

Decreased expression (249):
CHP1, LTF, BBOX1, FABP7, ADD3, KRT19, FCGBP, H1-2, DLK1, GNAS, IKZF1, POSTN, SERPINA5, TUBB2A, BAMBI, CXADR, CETN2, SERPINA3, NEBL, DOK5, SLPI, CEMIP, ATF3, PCK1, MLF1,
IKBKE, PITX3, AQP3, CLCA4, COL9A3, KLF2, KRT15, PDP1, ASS1, LCN2, SCGB1A1, KLF9, RCAN1, MAGEA3, AMDHD2, MUC4, TSPAN1, RUBCNL, KLHL24, ADI1, EAPP, DRC9, S100A7, GABRP, MAP7,
TCL1A, PEG10, FMO1, DKK1, FOXG1, DHDDS, ZNF331, RETREG1, ANGPT1, PRUNE2, GPC3, FOXC1, XIC, CXCL8, CLCA1, CAST, RARRES1, KDELR3, PEG3, SYNE3, WFDC2, CLDN8, RCBTB2, POLR2D, RELB,
MUC2, F3, FOLR1, PERP, PTP4A1, SLC2A5, GNA13, EPCAM, RABGAP1L, EMX2, EHF, SELENOP, SELENBP1, CASP10, GDI2, LPAR6, GSTA1, PCOLCE2, GCH1, CDH1, HDAC9, PELI2, MSMB, MICA, CCNB1IP1,
TACSTD2, SSR3, TRIM29, TSPAN6, HSD11B2, TMOD1, TMEM14A, ARPP19, SMPDL3A, CLCA2, F2RL1, CP, CLDN7, S100A14, SAT1, PADI2, PTBP3, S100A10, ARHGAP15, SMAD5, GPRC5A, HSPA6, KLF4, BPI, APOBEC3B,
VLDLR, ADORA2B, KHDRBS3, ZMYM5, EN1, CXCL1, KLF6, CSRP2, RAB4A, MGAM, CNN3, GAP43, ATP5F1C, DCUN1D4, CD59, SPTSSA, ROPN1B, CRABP1, ABI1, YBX3, KRAS, MUC5B, ISG20, SINHCAF, TMEM231,
PLA2G2A, ELL2, S100B, HP, MYL12B, C3orf52, YPEL5, TMEM168, PLCG2, PRKAA1, PTPRZ1, TNFSF10, ITM2C, BBOF1, AKAP12, VRK3, DNAJB9, PRB4, CLMN, SPON1, OSTF1, MAL, EHBP1, CHRNA3, FAR2,
SCAMP1, PDZK1IP1, DRG1, TMEM50B, BTG3, H1-4, GBA3, NSDHL, FXYD3, MAGEA12, SLC2A3, ZNF451, ID3, PRB1, NR1D2, EYA2, NAPG, CAPN3, B4GALT1, CRYAB, QRSL1, SPA17, NR4A2, FZD7, BAALC,
CD58, RSRC1, MARCHF3, TJP2, CEACAM1, SATB2, TLR5, SPRY2, DCAF16, EFNA3, SAR1B, IFT88, VDAC3, TDRD12, SPAG6, TXNIP, STC1, CD79B, SPRING1, CCDC28A, TPPP3, NME5, CLDN3, TFRC, AFF4,
MDM4, PIGR, EIF2S3, E2F2, DDX6, IRF6, TTYH1, AFP, CAPNS1, MS4A12, MPC1, DUSP10, CIAO2B, TAGLN2, ATP6V1E1, OCRL, CHST2, DCLK1, CSTA, IL2RG, EIF3E, DYRK3, WASL, SH3TC1

Link: https://ncbi.nlm.nih.gov/gene/6392
